# CPC019 MCF7 24H-BRD-K60067222-10.0

Organism: Homo sapiens
Source: Enrichr library LINCS L1000 Chem Pert
Set type: genes differentially expressed after treatment with a drug or compound
Resource: https://clue.io/

Up-regulated or higher (91):
ABCF2 ACHE ADARB1 ADCYAP1 ADH5 AGRN AKR1C3 ALPG AP3S2 APOE APRT ARHGAP19 ARID4B ATF2 ATP6V0A1 ATXN2L BMP3 CACNA1A CACNA1F CAPN1 CAPRIN1 CARD10 CCDC144A CCNA2 CDC20
CDV3 CEP76 CEP85 CFH CHL1 CHN2 CLEC11A CLN8 CMAS CNDP2 CNPPD1 COIL COLGALT2 DBP DDX31 DEFB1 DICER1 DPM2 DPT DUSP22 ENSA EPRS1 FAM50A FBXO24 FRMPD4
GAPDH GHR GRK6 GTF2IRD1 GTPBP8 HIC2 HLA-F-AS1 HSP90B1 IGF1R IL16 INVS L1CAM LSM14A MARS1 MRPL12 NEU2 NOP14-AS1 NR0B1 NR0B2 NR3C1 NRF1 PECR PKP3 PLS1 PMM2
PPP2R5B PTK2B RABL6 RBM6 RNF34 SFI1 SFN SHC1 SNX6 SPICE1 TATDN2 TCP11L1 TDRD3 TM4SF1 VPS26C ZC3H7B

Down-regulated or lower (30):
- ARHGAP25 (Rho GTPase activating protein 25)
- RPS6 (ribosomal protein S6)
- MROH9 (maestro heat like repeat family member 9)
- TGFBR2 (transforming growth factor beta receptor 2)
- ALOX12 (arachidonate 12-lipoxygenase, 12S type)
- ADGRE3 (adhesion G protein-coupled receptor E3)
- ANO10 (anoctamin 10)
- STAT5B (signal transducer and activator of transcription 5B)
- DDX19A (DEAD-box helicase 19A)
- EIF4EBP1 (eukaryotic translation initiation factor 4E binding protein 1)
- CASP3 (caspase 3)
- KHDC4 (KH domain containing 4, pre-mRNA splicing factor)
- DUSP4 (dual specificity phosphatase 4)
- OPLAH (5-oxoprolinase, ATP-hydrolysing)
- IARS2 (isoleucyl-tRNA synthetase 2, mitochondrial)
- ATP2B2 (ATPase plasma membrane Ca2+ transporting 2)
- UBE3C (ubiquitin protein ligase E3C)
- CHI3L1 (chitinase 3 like 1)
- IL1B (interleukin 1 beta)
- BCR (BCR activator of RhoGEF and GTPase)
- GFI1B (growth factor independent 1B transcriptional repressor)
- FKBP4 (FKBP prolyl isomerase 4)
- CDC14B (cell division cycle 14B)
- ADAM5 (ADAM metallopeptidase domain 5 (pseudogene))
- BMP1 (bone morphogenetic protein 1)
- PCM1 (pericentriolar material 1)
- JMJD6 (jumonji domain containing 6, arginine demethylase and lysine hydroxylase)
- FXYD3 (FXYD domain containing ion transport regulator 3)
- GUCY1A2 (guanylate cyclase 1 soluble subunit alpha 2)
- ATRX (ATRX chromatin remodeler)
